Set: Quinestrol_SNU-1
Species: Homo sapiens
Database: Harmonizome dataset Tahoe Therapeutics Tahoe 100M Perturbation Atlas
Description: Quinestrol perturbation in SNU-1 cell line (Tahoe Therapeutics)
Set type: drug perturbation
Association: gene-drug perturbation associations by differential expression of gene following drug perturbation
Measurement: gene expression by RNA-seq

Increased expression (100):
PDE4D DSCAM EXT1 PDGFC ZNF608 HNRNPA2B1 TPT1 BIRC6 INTS6 CAMTA1 HSP90B1 NFAT5 MKLN1 SPTAN1 ZFAND3 ECT2 DST ANKRD36 PPP1R15A AKAP9 SFPQ QKI COG5 RBM39 PTPN14
GOLGB1 RPS12 BTBD9 HUWE1 TTC21B HERC4 RBM5 CD55 CRIM1 MACF1 TRIM33 DENND4A PRELID2 NCEH1 TNPO1 HIVEP2 ZEB1 DYRK1A HSPA5 KLF6 APLP2 SMYD3 IFI16 CANX ABL2
CNOT1 CSNK1A1 MED13 YAP1 SON RPL26 TJP1 SPTBN1 ERC1 PPFIBP1 WAC SNX9 CELF1 CTNND1 CD44 ANXA2 KDM4C SGMS1 ZCCHC7 TRRAP MED13L SENP6 SMAD3 ANKRD12 ANK2
SPRED2 ELF2 HNRNPU NUP58 NUFIP2 PTK2 KIAA1328 MICAL2 ARHGEF11 FN1 WSB1 TRIO NUP98 KDM5A OGA PARPBP TRAPPC8 RFLNA NCKAP1 SERINC1 TPM3 VIM TRA2A NPTN PSME4

Decreased expression (100):
GAPDH, PTMA, B3GALT1, PKM, RBMS3, PDE4B, CPED1, RPS6, POTEF, CITED2, CCND1, EEF2, FOXP1, VCL, DLG1, NBEA, BMP10, EGFR, TNFRSF11B, IMMP2L, RPLP1, DUSP4, ACTG1, SLC38A2, PABPC1,
SCD, HSPB1, HSPD1, ENO2, RPL31, RHOA, S100A6, MINDY2, ENO1, NPAS2, RPL19, CALM2, RPL7A, S100A4, ZNF438, RPL4, CAMKMT, RPS8, TTC28, DPYD, ARL4C, ERO1A, RPL3, RPL32, PYGB,
ENOX1, SCMH1, IGF2, GSE1, MTHFD1L, RPLP0, SHC1, TOMM20, BNIP3, SRRM2, SOX6, TMSB4X, PTMS, RPL28, CACNB4, IFIT2, SEMA3A, DIAPH3, EHBP1, NFIA, AHNAK, TXNRD1, TPI1, LOC112694756, FLNB,
INPP4B, LOXL3, SCAPER, DSTN, CD47, TBC1D22A, SERPINB1, NUCKS1, RPS25, RPL27A, ZFP36L1, GLI3, EVI5, KHDRBS1, MATR3, EBNA1BP2, AGAP1, DCUN1D4, PPDPF, GNAS, PRUNE2, PGK1, SEPTIN11, GCNT1, NEBL
